Organism: Homo sapiens
Source: Enrichr library LINCS L1000 Chem Pert
Set type: genes differentially expressed after treatment with a drug or compound
Resource: https://clue.io/

Up-regulated or higher (142):
SFRP4, GUCY1A1, ADIRF, RRAGD, IL1R1, S100A8, GALNT6, LST1, CPE, NR4A2, FABP6, PDLIM3, ALDOB, REG1B, TSPAN7, CD9, SRSF6, STXBP2, GNAI1, FHL1, TXNIP, GPNMB, FPR1, ASRGL1, FBLN1,
GPR37, TYROBP, MAN1A1, NR4A1, LTBP1, EGR1, SULF1, COL11A1, EML1, SERPINF1, F13A1, ZNF331, CXADR, CREB1, CYP2J2, NMU, SPON1, CADM1, CXCL8, AOC1, DENND1B, EPHX1, SMYD3, AQP1, CTSV,
CFD, COMP, BLNK, CEACAM6, C5AR1, CILP, ZDHHC11, TPSB2, XIST, FYB1, SORL1, TSPAN1, EXPH5, ELANE, KIF5C, ATF3, FAM171A1, PLN, MTMR11, TPD52, AQP3, IL7R, ASPN, CCL20, RAB25,
CD84, FGFR3, PLBD1, REG1A, RNF130, CLDN1, FAM107A, EFHC2, MFAP5, ATP10B, PGGHG, IGFBP2, FZD5, DHRS2, SELENOP, PDE9A, MBP, KNG1, GADD45B, TMEM231, STAP2, FGL2, FOLH1, PARP8, ITM2C,
H1-2, UGT8, F2RL1, KRT20, ENC1, FRY, EPB41L4B, ALOX5, VAV3, ERBB4, SLC6A8, RARRES2, SPINT1, ADH1B, ASS1, SYNGR2, PCK1, SLC35F2, F11R, CAMP, IDS, NTS, NQO2, PLS1, PLLP,
CLEC7A, TPSAB1, HSPA2, FCGR3B, DPT, RSAD2, PTGDS, BTG2, SOD2, ANXA11, MAOA, ST18, BCL11A, RBP4, ALDH5A1, ABCC4, HRG

Down-regulated or lower (76):
MSMO1, HSPH1, LIMA1, MARCKS, USP22, PEG10, HMGCS1, KRT7, POU2AF1, HK1, RAE1, BNIP3, RPS4Y1, PHLDA1, PEF1, ARMCX6, PTX3, CD44, MAPKAPK2, KRT14, KRT15, LASP1, DDX17, CSE1L, PTTG1,
TNFRSF11B, TXNRD1, RASA1, CALML5, KRT6B, MALT1, HSPA8, TYMS, TRAM2, XBP1, PRKCA, KIF20A, SOX9, SCAND1, DNAJB1, PSMG1, GRB10, TIPARP, MARCKSL1, BLVRA, DDIT4, DDX3Y, GABRP, CLTC, TCN1,
SMC4, ASCC3, CCNA2, CDC20, TUBB, TXLNA, UBE2S, PSMB2, CLU, ATF5, HMOX1, IDI1, FOSL1, LMNA, PACSIN2, TM4SF1, INHBB, PCM1, VAPA, PCNA, YWHAB, NUP62, UBE2C, ARHGEF2, MYO10,
PEX11A

Gene set: LJP006 HS578T 24H-AT-7519-3.33
